# CRCGN009_HEPG2_24H:J08

Organism: Homo sapiens
Source: Harmonizome dataset Carcinogenome Chemical Perturbation Carcinogenicity Signatures
Set type: small molecule perturbation
Association: gene-small molecule perturbation associations by differential expression of gene following small molecule perturbation
Measurement: gene expression by L1000 assay

dimpylate 10.45 um perturbation at 24 h in HEPG2 (Carcinogenome)

Increased expression (24):
INPP4B, MYLK, AMDHD2, ABCC5, DYRK3, TIAM1, ANO1, MOK, EVL, RAB4A, BZW2, NUDT9, NOTCH1, ZNF589, LOC122526780, CCDC85B, CDPF1, WDR7, TNIP1, CYB561, PMM2, NOSIP, CROT, PEX11A

Decreased expression (17):
TLR4, CCNB2, NISCH, HMGCS1, SLC35F2, FBXL12, PPP2R5E, SNX11, ERBB2, PROS1, WASHC4, OXA1L, TRIB3, CRELD2, MAPK13, CPSF4, OSGIN2
